Organism: Homo sapiens
Source: Harmonizome dataset Tahoe Therapeutics Tahoe 100M Perturbation Atlas
Set type: drug perturbation
Association: gene-drug perturbation associations by differential expression of gene following drug perturbation
Measurement: gene expression by RNA-seq

Increased expression (100):
- CD55 (CD55 molecule (Cromer blood group))
- LMO7 (LIM domain 7)
- PDE4D (phosphodiesterase 4D)
- AHNAK (AHNAK nucleoprotein)
- ST3GAL6 (ST3 beta-galactoside alpha-2,3-sialyltransferase 6)
- PALM2AKAP2 (PALM2 and AKAP2 fusion)
- DPYD (dihydropyrimidine dehydrogenase)
- MTSS1 (MTSS I-BAR domain containing 1)
- IL1RAPL1 (interleukin 1 receptor accessory protein like 1)
- ASPH (aspartate beta-hydroxylase)
- MT2A (metallothionein 2A)
- TPT1 (tumor protein, translationally-controlled 1)
- DOCK5 (dedicator of cytokinesis 5)
- KLF5 (KLF transcription factor 5)
- ITGA2 (integrin subunit alpha 2)
- MACF1 (microtubule actin crosslinking factor 1)
- DOK5 (docking protein 5)
- TMSB4X (thymosin beta 4 X-linked)
- PDLIM5 (PDZ and LIM domain 5)
- TMSB10 (thymosin beta 10)
- OSMR (oncostatin M receptor)
- BCAR3 (BCAR3 adaptor protein, NSP family member)
- EXT1 (exostosin glycosyltransferase 1)
- SMAD3 (SMAD family member 3)
- PRELID2 (PRELI domain containing 2)
- NFATC2 (nuclear factor of activated T cells 2)
- EFNA5 (ephrin A5)
- IMMP2L (inner mitochondrial membrane peptidase subunit 2)
- SMYD3 (SET and MYND domain containing 3)
- ABL2 (ABL proto-oncogene 2, non-receptor tyrosine kinase)
- RIN2 (Ras and Rab interactor 2)
- HIVEP3 (HIVEP zinc finger 3)
- FN1 (fibronectin 1)
- CDK6 (cyclin dependent kinase 6)
- RASAL2 (RAS protein activator like 2)
- MBNL2 (muscleblind like splicing regulator 2)
- FNIP1 (folliculin interacting protein 1)
- NRIP1 (nuclear receptor interacting protein 1)
- ENO1 (enolase 1)
- MBNL1 (muscleblind like splicing regulator 1)
- DSCAM (DS cell adhesion molecule)
- FOXP1 (forkhead box P1)
- SULF1 (sulfatase 1)
- CEMIP (cell migration inducing hyaluronidase 1)
- TSC22D1 (TSC22 domain family member 1)
- NTSR1 (neurotensin receptor 1)
- RALY (RALY heterogeneous nuclear ribonucleoprotein)
- DST (dystonin)
- AOPEP (aminopeptidase O (putative))
- EXOC4 (exocyst complex component 4)
- RPL37 (ribosomal protein L37)
- RPL5 (ribosomal protein L5)
- RPS19 (ribosomal protein S19)
- PARP4 (poly(ADP-ribose) polymerase family member 4)
- RAI14 (retinoic acid induced 14)
- CD44 (CD44 molecule (IN blood group))
- CNTNAP3 (contactin associated protein family member 3)
- SOS1 (SOS Ras/Rac guanine nucleotide exchange factor 1)
- ATXN1 (ataxin 1)
- SLC5A3 (solute carrier family 5 member 3)
- FOXO1 (forkhead box O1)
- PRSS23 (serine protease 23)
- IFI16 (interferon gamma inducible protein 16)
- MECOM (MDS1 and EVI1 complex locus)
- TM4SF1 (transmembrane 4 L six family member 1)
- RPS21 (ribosomal protein S21)
- LMNA (lamin A/C)
- RAD51B (RAD51 paralog B)
- NPM1 (nucleophosmin 1)
- BRIP1 (BRCA1 interacting DNA helicase 1)
- PTK2 (protein tyrosine kinase 2)
- MYOF (myoferlin)
- SLC25A37 (solute carrier family 25 member 37)
- PSD3 (pleckstrin and Sec7 domain containing 3)
- CAVIN1 (caveolae associated protein 1)
- SCD (stearoyl-CoA desaturase)
- ID1 (inhibitor of DNA binding 1)
- BLCAP (BLCAP apoptosis inducing factor)
- TXNRD1 (thioredoxin reductase 1)
- MTAP (methylthioadenosine phosphorylase)
- KCNMA1 (potassium calcium-activated channel subfamily M alpha 1)
- RPL32 (ribosomal protein L32)
- RRBP1 (ribosome binding protein 1)
- MPRIP (myosin phosphatase Rho interacting protein)
- DHX34 (DExH-box helicase 34)
- RPL30 (ribosomal protein L30)
- ARHGEF10 (Rho guanine nucleotide exchange factor 10)
- AGAP1 (ArfGAP with GTPase domain, ankyrin repeat and PH domain 1)
- ZSWIM6 (zinc finger SWIM-type containing 6)
- HSPA8 (heat shock protein family A (Hsp70) member 8)
- TRIM56 (tripartite motif containing 56)
- FAM107B (family with sequence similarity 107 member B)
- DDAH1 (dimethylarginine dimethylaminohydrolase 1)
- GNB1 (G protein subunit beta 1)
- ATM (ATM serine/threonine kinase)
- GOLGB1 (golgin B1)
- HMGA2 (high mobility group AT-hook 2)
- BPTF (bromodomain PHD finger transcription factor)
- ANO6 (anoctamin 6)
- STK4 (serine/threonine kinase 4)

Decreased expression (100):
TIMP3, CLU, POTEF, MEF2A, PTMA, APLP2, SPAG9, HSPG2, HSP90B1, GOLGA4, CYB5R3, TOP2A, SQLE, KTN1, DSTN, ZC3HAV1, ITGA6, ERO1A, RBPJ, RICTOR, B2M, RNF145, PDIA3, KDM6A, FOSL1,
NR3C1, SERPINE1, SEC31A, LIMA1, KRT17, IFIT2, PABPC1, GRB10, PTPRJ, UBA6, P4HB, ARID4B, PKM, FNDC3A, GPRC5A, HERC3, YBX1, NUCB2, PPDPF, STC1, POLR2A, IBTK, WASF2, TMEM165, SUCO,
KRT6A, ARF4, PDK3, NDRG1, LGR4, ITCH, GLS2, TAGLN2, NUP58, PLS3, ADAM17, ATP1B1, PCBP2, IGF2, LAMA5, NUCKS1, SPINK5, PFN1, TFG, RPS6, TAX1BP1, HSP90AB1, MYO10, FHIP1A, CCNL1,
RPS12, CAPZA1, FTH1, SCARB2, B4GALT5, TPM4, CSDE1, INSIG2, SETD5, KMT2C, SRP54, NOP58, NAMPT, GLYAT, HELZ, HLA-A, CALB1, NPEPPS, NCOR2, CPOX, PGK1, PLEKHA1, ARL6IP1, GARS1, PLTP

Gene list: Celecoxib_Hs 766T
Celecoxib perturbation in Hs 766T cell line (Tahoe Therapeutics)
